Silenced gene: ZNF527
Species: Homo sapiens
Database: CM4AI KOLF21J CRISPRi Gene Perturbation Atlas, Harmonizome

Up-regulated genes (199):
ACHE, ACSS2, ADAM20, ADGRE3, ADGRG1, ADRA1B, ADRB1, AGXT2, ALX4, AMN, ANKRD63, APOL1, AQP8, ARMCX5-GPRASP2, ASB5, ATOH7, BCL7A, BEST3, BPIFC, C15orf62, C1QL2, CATIP, CCDC122, CCDC27, CCDC83,
CCR4, CCR9, CD180, CHST3, CHTF8, CIMAP1A, CIMIP2B, CLCA2, CLDN3, CLIC2, COL11A1, COX15, COXFA4L3, CPA3, CPO, CRB1, CSTL1, CUL4A, CXorf58, DEPP1, DOCK3, DYNLRB2, EFCC1, EFNB2, EGR3,
EHF, EOLA2, FAM187B, FCN3, FGFBP1, FNDC1, FPR1, GABRA3, GATA1, GATA2, GGN, GLTP, GOLGA8K, GPAT2, GPAT3, GPR88, GPRC5A, GPRC5D, GPT, GSC2, GSTT2B, H3-7, HBE1, HES2, HLA-DPA1,
HLF, HLX, HMCN1, HUS1B, IL12RB1, ITGAX, ITIH6, KCNIP2, KCNJ1, KCNJ8, KCNN4, KLF15, KLHDC1, KLRF2, LCN15, LCT, LHFPL7, LKAAEAR1, LONRF3, LPAR5, LRG1, LRRTM2, LST1, LYZ, MEIS1,
MIOX, MON2, MS4A4E, MSX2, NANOS3, NFAM1, NHLRC1, NPB, NR1I3, NRDE2, NT5E, NUGGC, NUMB, NUTM2F, OC90, OLIG2, OPTC, OR10A2, OR2A5, OR56A1, P2RX6, PCDHB6, PCDHGB7, PDC, PDE6A,
PHOX2A, PIH1D2, PISD, PLCXD3, PLGLB2, POLR3A, PPP1CA, PRB3, PRG4, PRR15L, PRR5L, PRSS55, PRSS57, PSD4, RASAL3, RASL10A, RBBP8NL, RETREG1, RGS8, RHBDF1, RHOXF2, RNF175, RNF5, RPL3L, SCN2A,
SERPINE3, SH2D4B, SHOX2, SLC32A1, SLC45A3, SLC9A3, SMIM28, SOD3, SOX7, SPAG6, SPDYC, SPDYE4, SPEF1, SPNS3, SQOR, SUN3, TBC1D26, TDRD6, TFAP2A, TGM2, TGM4, THSD1, TIMD4, TLR4, TMEM121,
TMPRSS11F, TRH, TRIM7, TRPC5OS, TXNDC17, TXNDC8, UBLCP1, UPP2, UQCRH, VSIG10L2, VWA3B, WDR83OS, WFDC6, WFDC8, XKR3, ZAR1, ZDHHC17, ZFAND3, ZMYND15, ZNF546, ZNF70, ZNF790, ZNF880, ZSWIM2
